Organism: Homo sapiens
Source: Harmonizome dataset LINCS L1000 CMAP Signatures of Differentially Expressed Genes for Small Molecules
Set type: small molecule perturbation
Association: gene-small molecule associations by differential expression of gene following small molecule perturbation
Measurement: gene expression by L1000 assay

Increased expression (93):
- QARS
- ANO1 (anoctamin 1)
- RBCK1 (RANBP2-type and C3HC4-type zinc finger containing 1)
- NOP53 (NOP53 ribosome biogenesis factor)
- LGR5 (leucine rich repeat containing G protein-coupled receptor 5)
- RSRP1 (arginine and serine rich protein 1)
- ATP9A (ATPase phospholipid transporting 9A)
- TP53 (tumor protein p53)
- LRPPRC (leucine rich pentatricopeptide repeat containing)
- PTPRO (protein tyrosine phosphatase receptor type O)
- HEBP1 (heme binding protein 1)
- CCND1 (cyclin D1)
- EIF2S3 (eukaryotic translation initiation factor 2 subunit gamma)
- PRKCQ (protein kinase C theta)
- ERAP1 (endoplasmic reticulum aminopeptidase 1)
- SNHG32 (small nucleolar RNA host gene 32)
- CSNK2A2 (casein kinase 2 alpha 2)
- CCL5 (C-C motif chemokine ligand 5)
- CAMK2N1 (calcium/calmodulin dependent protein kinase II inhibitor 1)
- CAMLG (calcium modulating ligand)
- F2R (coagulation factor II thrombin receptor)
- DKK3 (dickkopf Wnt signaling pathway inhibitor 3)
- NT5E (5'-nucleotidase ecto)
- ITGA6 (integrin subunit alpha 6)
- RNASE4 (ribonuclease A family member 4)
- HLA-DPA1 (major histocompatibility complex, class II, DP alpha 1)
- ERCC1 (ERCC excision repair 1, endonuclease non-catalytic subunit)
- ALDH1A3 (aldehyde dehydrogenase 1 family member A3)
- IMPDH2 (inosine monophosphate dehydrogenase 2)
- EIF3F (eukaryotic translation initiation factor 3 subunit F)
- PLCB4 (phospholipase C beta 4)
- ABCG1 (ATP binding cassette subfamily G member 1)
- MAP2K5 (mitogen-activated protein kinase kinase 5)
- DGLUCY (D-glutamate cyclase)
- MGAT4B (alpha-1,3-mannosyl-glycoprotein 4-beta-N-acetylglucosaminyltransferase B)
- SATB1 (SATB homeobox 1)
- CD24 (CD24 molecule)
- NELL2 (neural EGFL like 2)
- RPL36 (ribosomal protein L36)
- 1060P11.3
- EIF4A2 (eukaryotic translation initiation factor 4A2)
- APOBEC3G (apolipoprotein B mRNA editing enzyme catalytic subunit 3G)
- HMGA2 (high mobility group AT-hook 2)
- NAP1L1 (nucleosome assembly protein 1 like 1)
- KLF6 (KLF transcription factor 6)
- F2RL1 (F2R like trypsin receptor 1)
- PLA1A (phospholipase A1 member A)
- HIGD2A (HIG1 hypoxia inducible domain family member 2A)
- MYC (MYC proto-oncogene, bHLH transcription factor)
- KARS1 (lysyl-tRNA synthetase 1)
- ATP5MC2 (ATP synthase membrane subunit c locus 2)
- TPP1 (tripeptidyl peptidase 1)
- PSMB8 (proteasome 20S subunit beta 8)
- HDAC9 (histone deacetylase 9)
- OGT (O-linked N-acetylglucosamine (GlcNAc) transferase)
- PFKL (phosphofructokinase, liver type)
- RGS10 (regulator of G protein signaling 10)
- SAT1 (spermidine/spermine N1-acetyltransferase 1)
- HSD17B11 (hydroxysteroid 17-beta dehydrogenase 11)
- NPDC1 (neural proliferation, differentiation and control 1)
- AHCY (adenosylhomocysteinase)
- GOLGA8A (golgin A8 family member A)
- LETMD1 (LETM1 domain containing 1)
- IGBP1 (immunoglobulin binding protein 1)
- EIF3M (eukaryotic translation initiation factor 3 subunit M)
- CST1 (cystatin SN)
- HMGA1 (high mobility group AT-hook 1)
- ABLIM1 (actin binding LIM protein 1)
- EIF5A (eukaryotic translation initiation factor 5A)
- SYT1 (synaptotagmin 1)
- RPL15 (ribosomal protein L15)
- PGLS (6-phosphogluconolactonase)
- NET1 (neuroepithelial cell transforming 1)
- EIF4B (eukaryotic translation initiation factor 4B)
- TFPI2 (tissue factor pathway inhibitor 2)
- MAFF (MAF bZIP transcription factor F)
- CCNB1IP1 (cyclin B1 interacting protein 1)
- BTF3 (basic transcription factor 3)
- TAF1D (TATA-box binding protein associated factor, RNA polymerase I subunit D)
- CRTAP (cartilage associated protein)
- CD55 (CD55 molecule (Cromer blood group))
- ZNF277 (zinc finger protein 277)
- HLA-E (major histocompatibility complex, class I, E)
- SLC25A6 (solute carrier family 25 member 6)
- SLC12A2 (solute carrier family 12 member 2)
- EDN1 (endothelin 1)
- CCND2 (cyclin D2)
- CD44 (CD44 molecule (IN blood group))
- NRN1 (neuritin 1)
- HLA-DQA1 (major histocompatibility complex, class II, DQ alpha 1)
- TSPAN4 (tetraspanin 4)
- GSDMB (gasdermin B)
- AKAP12 (A-kinase anchoring protein 12)

Decreased expression (59):
MAP7, FGFR3, CDKN3, TNS1, CREB1, MREG, ALOX5AP, JADE2, SAMSN1, EPHX1, FOLR1, PTN, PDZK1, CCND3, IDI1, NUSAP1, PFKFB3, TUBG1, ALDOC, TENT5A, DSE, DENND1B, SLC7A5, BCAT1, HSPA1A,
LPCAT1, RGS2, PLOD2, PKM, CSRP1, SNRNP25, PEG10, TBC1D9, AURKA, SCD, HSPB8, KPNA2, LTF, MYBL2, SGK1, CDC25A, SESN1, RGCC, VTCN1, HMGCS1, GPX3, ITGB1BP1, DDIT4, ACAT2, CYP1B1,
ALOX5, ITGAE, MATN2, TPM4, CTSZ, PELI1, BASP1, SLC2A5, RIT1

Gene set: BRD-A45498368_WYE-125132_A375_24_h_0.04_um
